Idarubicin (hydrochloride)_CFPAC-1
Homo sapiens, Harmonizome dataset Tahoe Therapeutics Tahoe 100M Perturbation Atlas

Idarubicin (hydrochloride) perturbation in CFPAC-1 cell line (Tahoe Therapeutics)

Set type: drug perturbation
Association: gene-drug perturbation associations by differential expression of gene following drug perturbation
Measurement: gene expression by RNA-seq

Increased expression (100):
SPTBN1 FTH1 NAMPT HSP90AB1 SAMD4A POLR2A EIF1 RPS2 PABPC1 APLP2 RPS6 IFIT2 PPP1R15A HNRNPC HIVEP2 LAMB3 NR3C1 GPCPD1 GOLGB1 EREG HSPA8 RPL4 ARL6IP1 CFB DSPP
NFE2L1 PHF3 NPM1 EPAS1 ELL2 EIF3A PPARD CXCL3 PDIA3 KYNU HSP90B1 NSUN6 DDX24 SLIT2 FGB HLA-E NFKBIZ RND3 PFKFB3 ATF3 RSRC2 CEP44 CRIM1 SRP54 PRRC2C
TNIP1 SPSB1 BAZ1A TMC5 BARX2 EEF2 DSCAM SMAD3 TPM3 IL6 BHLHE40 SYNRG RIMKLB CSGALNACT1 LCN2 HSPA5 BRD2 GBP2 ZNRF1 AKAP12 EEF1A1 PGAM4 SEMA7A SOX4 SIRT1
ETS2 EIF4H CAMK1D CANX RPS12 ZC3HAV1 KIF5B BCL6 GOLGA4 CHD1 SLU7 SERINC5 RB1CC1 MEIS1 PTGS2 MT1G ARHGAP42 SUPT5H ZC3H12C CXCL2 DNAJC5 FOSB DUOX2 MYO10 RPL13A

Decreased expression (100):
- TMSB10 (thymosin beta 10)
- KRT19 (keratin 19)
- ERO1A (endoplasmic reticulum oxidoreductase 1 alpha)
- POTEF (POTE ankyrin domain family member F)
- PTMA (prothymosin alpha)
- IGFBP3 (insulin like growth factor binding protein 3)
- ENO1 (enolase 1)
- ACTG1 (actin gamma 1)
- S100A6 (S100 calcium binding protein A6)
- F3 (coagulation factor III, tissue factor)
- NDRG1 (N-myc downstream regulated 1)
- VIM (vimentin)
- GAPDH (glyceraldehyde-3-phosphate dehydrogenase)
- IFI27 (interferon alpha inducible protein 27)
- MMP7 (matrix metallopeptidase 7)
- ANXA2 (annexin A2)
- HMGA1 (high mobility group AT-hook 1)
- MAML2 (mastermind like transcriptional coactivator 2)
- PKM (pyruvate kinase M1/2)
- FUT8 (fucosyltransferase 8)
- ITGA6 (integrin subunit alpha 6)
- MT1X (metallothionein 1X)
- PGK1 (phosphoglycerate kinase 1)
- ISG15 (ISG15 ubiquitin like modifier)
- B2M (beta-2-microglobulin)
- ARHGAP26 (Rho GTPase activating protein 26)
- MAP1B (microtubule associated protein 1B)
- LDHA (lactate dehydrogenase A)
- ASPH (aspartate beta-hydroxylase)
- LAMA4 (laminin subunit alpha 4)
- PLAT (plasminogen activator, tissue type)
- S100A10 (S100 calcium binding protein A10)
- UBC (ubiquitin C)
- MEF2A (myocyte enhancer factor 2A)
- TMSB4X (thymosin beta 4 X-linked)
- TPT1 (tumor protein, translationally-controlled 1)
- ITGB1 (integrin subunit beta 1)
- ARPC2 (actin related protein 2/3 complex subunit 2)
- PTPN12 (protein tyrosine phosphatase non-receptor type 12)
- MT2A (metallothionein 2A)
- ACTN4 (actinin alpha 4)
- INPP4B (inositol polyphosphate-4-phosphatase type II B)
- RBPJ (recombination signal binding protein for immunoglobulin kappa J region)
- FTL (ferritin light chain)
- TPM4 (tropomyosin 4)
- GNB1 (G protein subunit beta 1)
- DCBLD2 (discoidin, CUB and LCCL domain containing 2)
- RPL35A (ribosomal protein L35a)
- RPL23 (ribosomal protein L23)
- LAMC2 (laminin subunit gamma 2)
- BCAT1 (branched chain amino acid transaminase 1)
- ADAM9 (ADAM metallopeptidase domain 9)
- NPEPPS (aminopeptidase puromycin sensitive)
- TM4SF1 (transmembrane 4 L six family member 1)
- SERPINB1 (serpin family B member 1)
- IFITM1 (interferon induced transmembrane protein 1)
- TANC2 (tetratricopeptide repeat, ankyrin repeat and coiled-coil containing 2)
- CNRIP1 (cannabinoid receptor interacting protein 1)
- TAGLN2 (transgelin 2)
- LY6E (lymphocyte antigen 6 family member E)
- MYOF (myoferlin)
- VCL (vinculin)
- KRT8 (keratin 8)
- PICALM (phosphatidylinositol binding clathrin assembly protein)
- LOC112694756 (uncharaterized LOC112694756)
- MRPS6 (mitochondrial ribosomal protein S6)
- CD2AP (CD2 associated protein)
- FLNB (filamin B)
- PDLIM5 (PDZ and LIM domain 5)
- APOL1 (apolipoprotein L1)
- EHBP1 (EH domain binding protein 1)
- PLAU (plasminogen activator, urokinase)
- PARD3 (par-3 family cell polarity regulator)
- NRG3 (neuregulin 3)
- UBE2H (ubiquitin conjugating enzyme E2 H)
- YWHAB (tyrosine 3-monooxygenase/tryptophan 5-monooxygenase activation protein beta)
- PRKCA (protein kinase C alpha)
- VDAC1 (voltage dependent anion channel 1)
- MCU (mitochondrial calcium uniporter)
- HNRNPA2B1 (heterogeneous nuclear ribonucleoprotein A2/B1)
- CDK6 (cyclin dependent kinase 6)
- CAP1 (cyclase associated actin cytoskeleton regulatory protein 1)
- RPL19 (ribosomal protein L19)
- RPS24 (ribosomal protein S24)
- CD47 (CD47 molecule)
- TPM1 (tropomyosin 1)
- KRT18 (keratin 18)
- EPS8 (EGFR pathway substrate 8, signaling adaptor)
- LRRFIP1 (LRR binding FLII interacting protein 1)
- DST (dystonin)
- ANTXR2 (ANTXR cell adhesion molecule 2)
- ALCAM (activated leukocyte cell adhesion molecule)
- LGALS3 (galectin 3)
- NCKAP5 (NCK associated protein 5)
- SLC2A1 (solute carrier family 2 member 1)
- SEMA3A (semaphorin 3A)
- HSP90AA1 (heat shock protein 90 alpha family class A member 1)
- RASAL2 (RAS protein activator like 2)
- NT5C2 (5'-nucleotidase, cytosolic II)
- FAM162A (family with sequence similarity 162 member A)
